Organism: Homo sapiens
Source: Harmonizome dataset NIBR DRUG-seq U2OS MoA Box Gene Expression Profiles
Set type: drug perturbation
Association: gene-drug perturbation associations by differential expression of gene following drug perturbation
Measurement: gene expression by RNA-seq

Increased expression (37):
MYL6, RPLP1, NDUFA11, RPL37A, RPS11, UNC80, RPL18, EIF5AL1, LGALS1, SNRPD2, FAU, ATOX1, DNAJC8, SNRPA, RPL18A, TAGLN, TNRC18, PTMA, SSNA1, WDR13, COX8A, FANCD2, RPS15, UBE2C, IMPDH2,
TCF21, LGALS3BP, PSMB3, RPS5, VAMP2, CDC20, ZNRD2, URGCP-MRPS24, RPS9, PDLIM1, NDUFB10, GALE

Decreased expression (367):
DHRS2, GRB2, SFT2D1, FBXO7, CDK2AP1, HEXA, HNRNPH1, AEN, CREB3L4, POMP, CNPY2, TARDBP, ELAVL1, PDCD2, ZBED11, NPC2, NDN, PARD6G, ERCC3, RTN4, SEC22C, MRPL13, SDF2, MAPKAP1, SUPT6H,
POLR1E, RBM15B, RNF145, PPP6C, COX6C, HLA-B, SEC14L1, RAB1A, RHOBTB3, YIPF5, TMEM33, CAMTA1, MOGAT1, PGK1, COL16A1, RPL32, SMIM10L1, COA1, CCN2, EIF4EBP2, ACTG1, NCOR2, ITGB1BP1, PARVA, OSTC,
RPS4X, LEPROTL1, AURKA, SLC39A14, GPT2, PARK7, SELENOO, NDUFAB1, PLEKHB2, XPO6, PSMG3, ANAPC16, PYGB, TAF9, LAPTM4B, TIMM23, TMEM98, CD99, CDIPT, PTDSS1, GTF3C2, HMGB1, LAMTOR5, CLPTM1L, RAB10,
RPS12, MRPL44, CHURC1-FNTB, MRPS23, NAPRT, ZWINT, AMOTL1, ING5, RPS25, BIRC5, HNRNPAB, PXMP4, ACKR3, CRKL, WDR6, NRAS, GPX4, EIF3K, SFPQ, HNRNPD, ERCC2, EI24, TWF1, GOLT1A, EIF4E2,
SF1, CENPX, COG5, FTSJ1, MT2A, OSER1, TMED10, ATP5MG, PINK1, MAGEA6, LSM1, PAQR4, S100A10, HRNR, TTL, GNAS, ALKBH5, DMWD, RACK1, TPM1, SNN, ARPP19, SOAT1, MTHFD2, ADAM9,
TMX2, ARPC2, MTCH1, TUBA1B, PDIA6, SIKE1, MYL12B, WASHC5, LTAP1, NISCH, TMED9, AAMDC, YIPF3, FAM241B, PXMP2, DNAJC5, ASB1, GDI2, RPS8, UQCRQ, MPC2, MAGEB2, ARF4, GORASP2, HDDC2,
NDUFB4, EEF1D, EIF4G2, HSBP1, SELENOS, ANP32A, HIKESHI, ERLIN1, SRSF2, KIAA2013, ENDOV, BHLHE40, HNRNPM, SPARC, KPNA6, CHRAC1, STMN1, PRR7, NAA60, WLS, GLRX5, TACR1, SCAMP2, PSMG2, MEAF6,
VIM, SF3B3, MUS81, PCLAF, RNF181, UBE2T, MARCKSL1, ADIPOR1, NFKB1, UXT, AKT2, AKR7A2, CDK4, NELFCD, RAB2A, KCMF1, RPL27A, ZFYVE26, ACSS2, SAV1, BCAP31, BABAM1, NUFIP2, SRSF8, CTSB,
DCTN5, GNPAT, DNMT1, NME1-NME2, ATP5PO, MFN1, PPIL1, KIF20A, DPY19L1, ANAPC7, NSMCE2, C14orf119, SPTLC1, PGM1, MRPS26, WBP1L, DPH3, GNPTAB, RBM19, PRRC2B, TMEM219, PTP4A2, VASN, SUMO4, AFDN,
PAWR, RPL12, ARMC6, KHDRBS3, VMA22, UPF3A, DNPEP, C15orf40, LRRC42, STK17A, ZDHHC7, TMEM230, LAMTOR4, COQ10B, UNC119, TRIAP1, TM2D2, CHCHD1, SIN3A, TCF12, NFATC1, SRSF7, MRPS14, JTB, MISP,
CRTC3, TSEN34, SRSF9, LPIN2, EEF1A1, HNRNPF, SDHA, CLK3, ELAC2, RPL37, ASB8, MTFMT, MARVELD1, MTCH2, MRPL15, PCID2, NME7, TP53, GGA1, RPS17, RNASE3, FTH1, CYB5A, CRELD1, DSN1,
KCNH8, MUL1, ANKLE2, HNRNPA0, MVK, RECQL4, DCBLD1, TMEM106C, TXNL4A, DPYSL3, EGFLAM, ID1, STAT1, CCDC142, PPP4R1, GLTP, CBL, SCAF4, NFATC2IP, CHCHD2, PRRC2A, AFG3L2, ANAPC11, GLYCTK, COX11,
YY1, SMAD5, FUCA2, MAPK8, CHST14, PCYT2, SSRP1, ACO2, COMMD7, AMIGO2, FAM20C, DVL2, RNF11, NAA40, NFKBIA, MAPK1IP1L, DYNLL1, CNPPD1, CCDC32, BCL9, HIRA, PMEPA1, MIEN1, FXR2, HERPUD1,
UBQLN1, MSMO1, RNF40, NAGLU, SNAP29, NABP2, APPBP2, SUMO2, PUS1, DHDDS, DENND5A, LACTB, PODXL, PEX39, TUBB6, LRRC57, NDUFAF8, ATP6AP1, RPL34, TNFRSF12A, RPF1, YWHAQ, RHOA, ZMAT5, RABEP1,
CCNA2, SERP1, NDST1, PPM1D, SLC27A5, UQCRC2, SAFB, MCAM, ANXA10, SS18, PKN1, UBAP1, WBP1, HNRNPDL, CCNC, LAYN, INHBA

Gene list: AA-87-EI21_0.01uM
Dose=0.01uM, Levetiracetam, Synaptic vesicle glycoprotein 2A modulator targeting CACNA1B, SV2A (Novartis, 5284583)
Link: https://pubchem.ncbi.nlm.nih.gov/compound/5284583
